Organism: Homo sapiens
Source: Harmonizome dataset LINCS L1000 CMAP Signatures of Differentially Expressed Genes for Small Molecules
Set type: small molecule perturbation
Association: gene-small molecule associations by differential expression of gene following small molecule perturbation
Measurement: gene expression by L1000 assay

Increased expression (13):
- APOD (apolipoprotein D)
- CD163 (CD163 molecule)
- CYP1B1 (cytochrome P450 family 1 subfamily B member 1)
- DRC9 (dynein regulatory complex subunit 9)
- EFHD1 (EF-hand domain family member D1)
- EPAS1 (endothelial PAS domain protein 1)
- HMOX1 (heme oxygenase 1)
- IGFBP4 (insulin like growth factor binding protein 4)
- LTF (lactotransferrin)
- NEFH (neurofilament heavy chain)
- RAMP1 (receptor activity modifying protein 1)
- SLC4A4 (solute carrier family 4 member 4)
- VWF (von Willebrand factor)

Decreased expression (12):
GAS1, CD9, CD36, PRSS2, RPL37A, BTG3, FHL1, SPON1, MAFF, GPC3, CXADR, CCND2

Gene set: BRD-A06390036_HYDROQUINIDINE_PC3_6.0_h_10.0_um
